Set: BASP1
Species: Homo sapiens
Database: Harmonizome dataset CM4AI KOLF21J CRISPRi Gene Perturbation Atlas
Description: brain abundant, membrane attached signal protein 1. This gene encodes a membrane bound protein with several transient phosphorylation sites and PEST motifs. Conservation of proteins with PEST sequences among different species supports their functional significance. PEST sequences typically occur in proteins with high turnover rates. Immunological characteristics of this protein are species specific. This protein also undergoes N-terminal myristoylation. Alternative splicing results in multiple transcript variants that encode the same protein. [provided by RefSeq, Oct 2012] (NCBI Entrez Gene Database, 10409)
Set type: gene perturbation
Association: gene-gene perturbation associations by differential expression of gene A following perturbation of gene B
Measurement: gene expression by RNA-seq

Increased expression (193):
CHRNA10, GNGT2, TNFRSF13B, BRDT, TBX20, TPTE, CLRN1, C7orf57, CFAP61, BSX, IGIP, ANKRD62, IFITM10, LOC124903233, CFAP97D2, ARSF, HTR3E, MFAP5, OLFM4, TPCN2, OR1B1, CLDN20, PI4KB, TBR1, RSPO3,
PLPP4, OLIG2, DIPK2B, SLC22A13, PAX7, PAX6, OSR2, RNF166, KRT23, TNNT3, OR1A1, PMIS2, MYOCOS, KLRK1, CIROP, ARHGAP11A, BFSP2, NAA11, LRRC61, MIOX, LOC124906892, SOWAHB, CX3CR1, TBC1D8B, GNAT1,
GUCY2F, DERPC, MITD1, TRIM74, SPATA31G1, CBY2, TNIP3, DUXB, ZNF503, KRT81, SLC45A2, TAF9B, CELA2A, BARX2, TBC1D3B, LRRC73, PNPLA1, TMEM119, LTB, ADRB1, SDR16C5, RPS2, ARAF, TSPAN8, AWAT1,
TLR6, NHLRC1, SLC7A13, CSRP3, RFT1, GJA3, WEE2, USH1G, MCHR2, FRMD7, ELAVL4, CADM3, OR2A2, PRB4, GAST, CXCL16, GLA, VASN, NUP160, COMP, CER1, SLC22A24, TEX12, CHIT1, C8G,
RIPPLY2, BBOX1, TAT, PAGE4, GART, ERICH6, HDAC11, SERPINB11, NUTM1, HSPA1A, MAP3K19, SLC7A9, SLC32A1, PIP, CLEC9A, HOXA13, FAM76A, SERPINB8, KCNA2, ADCY10, DIAPH2, DKK1, C1orf185, GJC2, MSMP,
CAPSL, CYP2D6, HTR1B, DMRT1, UBAC1, OTOP3, NCR3, PSG8, CYTH4, SKIL, SRD5A2, SLC39A12, PADI1, GREM2, SLCO1C1, TMEM156, GNRH2, TMEM45B, LIMK2, ASAH2, GCM2, BAMBI, CSTF2, OR51I2, LGALS2,
MAS1, NMUR1, BOLA3, FGF5, GPT, PIEZO1, ICAM2, IL17B, PATE2, IHH, C11orf65, ZMYND10, ZP2, EPX, LST1, CHRM1, DYTN, CABP5, ING3, CHIC1, ZNF469, LRRIQ3, CD160, SNTB2, MAPK13,
DTX4, TPM1, OTUB2, STX1B, BTN2A1, ENKD1, PRSS48, FN3KRP, C11orf52, PSMG1, EIF2B3, NBAS, ZNF814, CHCHD10, METTL25, MAP3K15, NICOL1, SDF4

Decreased expression (98):
- BASP1 (brain abundant membrane attached signal protein 1)
- BMP8A (bone morphogenetic protein 8a)
- NUDT17 (nudix hydrolase 17)
- HSD17B1 (hydroxysteroid 17-beta dehydrogenase 1)
- GPRASP1 (G protein-coupled receptor associated sorting protein 1)
- ZNF721 (zinc finger protein 721)
- ARG1 (arginase 1)
- PCDHB13 (protocadherin beta 13)
- PROKR1 (prokineticin receptor 1)
- FRMPD1 (FERM and PDZ domain containing 1)
- F7 (coagulation factor VII)
- EFNA4 (ephrin A4)
- TMC3 (transmembrane channel like 3)
- IKZF5 (IKAROS family zinc finger 5)
- FAM110C (family with sequence similarity 110 member C)
- ARSH (arylsulfatase family member H)
- PRSS21 (serine protease 21)
- RBP7 (retinol binding protein 7)
- NLRP2 (NLR family pyrin domain containing 2)
- KCNK13 (potassium two pore domain channel subfamily K member 13)
- CYP3A43 (cytochrome P450 family 3 subfamily A member 43)
- HES3 (hes family bHLH transcription factor 3)
- UGT1A8 (UDP glucuronosyltransferase family 1 member A8)
- SPINK6 (serine peptidase inhibitor Kazal type 6)
- TEX53 (testis expressed 53)
- INSYN1 (inhibitory synaptic factor 1)
- SERTM2 (serine rich and transmembrane domain containing 2)
- AFG1L (AFG1 like ATPase)
- SEPTIN4 (septin 4)
- TMOD4 (tropomodulin 4)
- KCNQ4 (potassium voltage-gated channel subfamily Q member 4)
- PKD2L1 (polycystin 2 like 1, transient receptor potential cation channel)
- NGEF (neuronal guanine nucleotide exchange factor)
- CBFB (core-binding factor subunit beta)
- C10orf67 (chromosome 10 open reading frame 67)
- TFPI (tissue factor pathway inhibitor)
- PMPCB (peptidase, mitochondrial processing subunit beta)
- HPCAL1 (hippocalcin like 1)
- CIMAP2 (ciliary microtubule associated protein 2)
- FGF13 (fibroblast growth factor 13)
- PELO (pelota mRNA surveillance and ribosome rescue factor)
- CTAGE9 (CTAGE family member 9)
- CCDC74B (coiled-coil domain containing 74B)
- PGR (progesterone receptor)
- PLD6 (phospholipase D family member 6)
- INHA (inhibin subunit alpha)
- WFDC1 (WAP four-disulfide core domain 1)
- DOCK9 (dedicator of cytokinesis 9)
- TNFRSF21 (TNF receptor superfamily member 21)
- BCORL1 (BCL6 corepressor like 1)
- C2CD4B (C2 calcium dependent domain containing 4B)
- UBXN10 (UBX domain protein 10)
- IL1A (interleukin 1 alpha)
- CDCA5 (cell division cycle associated 5)
- GRIN1 (glutamate ionotropic receptor NMDA type subunit 1)
- RGS3 (regulator of G protein signaling 3)
- DDX6 (DEAD-box helicase 6)
- MAEL (maelstrom spermatogenic transposon silencer)
- CXorf58 (chromosome X open reading frame 58)
- ALOX15B (arachidonate 15-lipoxygenase type B)
- GPR149 (G protein-coupled receptor 149)
- MAPK12 (mitogen-activated protein kinase 12)
- LRRC36 (leucine rich repeat containing 36)
- RBPJL (recombination signal binding protein for immunoglobulin kappa J region like)
- FBXO38 (F-box protein 38)
- KCNK4 (potassium two pore domain channel subfamily K member 4)
- ZFP2 (ZFP2 zinc finger protein)
- PSME3 (proteasome activator subunit 3)
- DBR1 (debranching RNA lariats 1)
- DEAF1 (DEAF1 transcription factor)
- SYCE1L (synaptonemal complex central element protein 1 like)
- RFPL2 (ret finger protein like 2)
- PAK5 (p21 (RAC1) activated kinase 5)
- GTF2H4 (general transcription factor IIH subunit 4)
- NUFIP2 (nuclear FMR1 interacting protein 2)
- SLC5A8 (solute carrier family 5 member 8)
- LRP10 (LDL receptor related protein 10)
- RORA (RAR related orphan receptor A)
- SEC61B (SEC61 translocon subunit beta)
- CCDC107 (coiled-coil domain containing 107)
- TTC4 (tetratricopeptide repeat domain 4)
- CYP2A13 (cytochrome P450 family 2 subfamily A member 13)
- RNASEH2A (ribonuclease H2 subunit A)
- HACL2 (2-hydroxyacyl-CoA lyase 2)
- WDFY3 (WD repeat and FYVE domain containing 3)
- PPP1R36 (protein phosphatase 1 regulatory subunit 36)
- WDR43 (WD repeat domain 43)
- TRAPPC8 (trafficking protein particle complex subunit 8)
- FKBP9 (FKBP prolyl isomerase 9)
- NEO1 (neogenin 1)
- EFCAB8 (EF-hand calcium binding domain 8)
- LNP1 (leukemia NUP98 fusion partner 1)
- PPP1R18 (protein phosphatase 1 regulatory subunit 18)
- APOLD1 (apolipoprotein L domain containing 1)
- SH3BGR (SH3 domain binding glutamate rich protein)
- TPRA1 (transmembrane protein adipocyte associated 1)
- MAX (MYC associated transcriptional regulator X)
- CASKIN1 (CASK interacting protein 1)
